Set: CPC006 HCT116 6H-BRD-K94325918-10.0
Species: Homo sapiens
Database: Enrichr library LINCS L1000 Chem Pert
Set type: genes differentially expressed after treatment with a drug or compound
Resource: https://clue.io/

Up-regulated or higher (166):
MNAT1, HLA-DRA, CCKAR, BBS4, SLC38A7, PLTP, SLC29A1, ABCA1, NSUN6, SLC22A5, GAS2, FTSJ1, PTK2B, FAM162A, GPC1, CDHR1, IQSEC3, SERPINB3, CDC14B, ADCY2, PLSCR2, PRPF18, SMC1A, DDX18, NR3C1,
ATP2B2, DEXI, AMZ2, HOMER2, FOXC2, CD81, DNMT3L, RFPL2, DR1, INAVA, PLSCR4, TMEM267, SRPK3, EPOR, HLF, PLXDC1, TCF20, C5, SPPL2B, SYK, ANP32A, SMC3, NPBWR2, SLC38A6, UTP14A,
PLP1, RNASEH2A, POLR3F, POLD4, BATF, LGALS8, CASKIN2, ERLIN1, ZXDB, ABR, RBMX, ACAA2, CDC40, AHNAK, DNAI2, PLS3, ZNF629, HEBP1, CGGBP1, CCNF, BCR, CTSE, ATOX1, SOD2, FRMPD1,
CLEC4A, PRNP, DNAH9, ASRGL1, PODXL, SIKE1, MAP2K3, ASB4, MCOLN1, ZWINT, TMEM230, SLC35E1, ZNF132, SQOR, CREB1, HTR5A, SQLE, LIMCH1, PRY, EP300, CRBN, PLVAP, HMBS, ANKRD12, ALG8,
PRDX6, CCL25, ACTG1, CTBP2, RPL31, SSTR3, SRGN, DDX31, SYT11, PLOD2, AMACR, SRC, APEH, SZRD1, UBQLN2, DSP, KIF5C, MEAK7, AZGP1P1, CDV3, HDC, CMAS, SYNGR3, SLC30A10, RFX1,
GM2A, PLXNA1, HSD17B11, ARAP2, SLC22A1, APMAP, ADH5, ATP2A3, ELK4, NRL, ERC2, ERGIC3, CLN3, BNC2, SLC25A1, CNTN1, PRKG1, ATG9A, UBOX5, SNAPC3, PRB1, FBXL12, BHLHE40, PRX, HLTF,
ESR1, ASXL2, MAU2, SLC3A2, CAPZA2, PMP22, BNIP3, PLXNB1, POP5, EDA2R, CCHCR1, ALDOB, AP1M2, CDK5R1, C11ORF48, DTL

Down-regulated or lower (42):
CPSF7 FGFR3 LBP ASCL1 COLEC11 CLDN18 RABEPK AP3S2 ANKRD2 LDHC IGHM DNPH1 ADO HLA-DMA PPP1R17 ABHD5 ZNF862 ARHGAP33 FGA HBB EPS8L2 KNOP1 DDR2 ID2 ARMH3
CDK13 DFFB APEX1 LINC01565 ARSD BBS7 DHDDS BLCAP APOA1 ATXN7L1 NUBP2 ZSCAN2 ITGBL1 TOR1A B4GALT1 CAPN9 ACAA2
